Organism: Homo sapiens
Source: Enrichr library LINCS L1000 Chem Pert
Set type: genes differentially expressed after treatment with a drug or compound
Resource: https://clue.io/

Up-regulated or higher (37):
- CFAP410 (cilia and flagella associated protein 410)
- ITIH3 (inter-alpha-trypsin inhibitor heavy chain 3)
- INVS (inversin)
- ZNHIT6 (zinc finger HIT-type containing 6)
- ALDOB (aldolase, fructose-bisphosphate B)
- AOX1 (aldehyde oxidase 1)
- SYT5 (synaptotagmin 5)
- BORCS6 (BLOC-1 related complex subunit 6)
- FERMT2 (FERM domain containing kindlin 2)
- GABRP (gamma-aminobutyric acid type A receptor subunit pi)
- CA6 (carbonic anhydrase 6)
- KCNJ5 (potassium inwardly rectifying channel subfamily J member 5)
- AP3S2 (adaptor related protein complex 3 subunit sigma 2)
- HSD17B11 (hydroxysteroid 17-beta dehydrogenase 11)
- CSNK1A1 (casein kinase 1 alpha 1)
- BICD2 (BICD cargo adaptor 2)
- DEFB126 (defensin beta 126)
- BCAR3 (BCAR3 adaptor protein, NSP family member)
- CCDC40 (coiled-coil domain 40 molecular ruler complex subunit)
- ZNF783 (zinc finger protein 783)
- CACYBP (calcyclin binding protein)
- DIMT1 (DIM1 rRNA methyltransferase and ribosome maturation factor)
- GBE1 (1,4-alpha-glucan branching enzyme 1)
- ABHD2 (abhydrolase domain containing 2, acylglycerol lipase)
- ZNHIT2 (zinc finger HIT-type containing 2)
- DCP1A (decapping mRNA 1A)
- CCDC33 (coiled-coil domain containing 33)
- POU3F1 (POU class 3 homeobox 1)
- NOVA2 (NOVA alternative splicing regulator 2)
- ZNF395 (zinc finger protein 395)
- ATP5MG (ATP synthase membrane subunit g)
- MYCBP (MYC binding protein)
- GABRR2 (gamma-aminobutyric acid type A receptor subunit rho2)
- CAD (carbamoyl-phosphate synthetase 2, aspartate transcarbamylase, and dihydroorotase)
- KCNK5 (potassium two pore domain channel subfamily K member 5)
- IL17RB (interleukin 17 receptor B)
- FAM149B1 (family with sequence similarity 149 member B1)

Down-regulated or lower (46):
NR4A3, ANKRA2, PDIA6, DYNLL1, CLCN7, ATP5F1D, CD81, SKIC2, IGFBP1, ACACA, GTF2E2, ITGB4, WASHC3, TERF2IP, CXXC1, ATXN2L, LAMB4, B9D2, EXT2, BCLAF1, ARHGAP15, HEMK1, SLC27A3, MAP4K5, BZW1,
NUBP2, IPO7, CCND3, CFLAR, PTPRC, IGFBP2, AREG, AKR1C1, ANXA2P1, ITGA8, LILRB3, DCAF6, LDAH, ANKRD12, FAM131B, APEH, HFE, ANXA11, EPOR, GFAP, ASRGL1

Gene list: CPC002 VCAP 24H-pp 2-10.0
